Organism: Homo sapiens
Source: Harmonizome dataset Carcinogenome Chemical Perturbation Carcinogenicity Signatures
Set type: small molecule perturbation
Association: gene-small molecule perturbation associations by differential expression of gene following small molecule perturbation
Measurement: gene expression by L1000 assay

Increased expression (115):
- ST3GAL5 (ST3 beta-galactoside alpha-2,3-sialyltransferase 5)
- TCEA2 (transcription elongation factor A2)
- SLC1A4 (solute carrier family 1 member 4)
- GNAI1 (G protein subunit alpha i1)
- ADAM10 (ADAM metallopeptidase domain 10)
- NOL3 (nucleolar protein 3)
- PPARG (peroxisome proliferator activated receptor gamma)
- LGMN (legumain)
- USP7 (ubiquitin specific peptidase 7)
- PPP1R13B (protein phosphatase 1 regulatory subunit 13B)
- TICAM1 (TIR domain containing adaptor molecule 1)
- TNFRSF13B (TNF receptor superfamily member 13B)
- RGS2 (regulator of G protein signaling 2)
- KEAP1 (kelch like ECH associated protein 1)
- CYB5B (cytochrome b5 type B)
- GATA2 (GATA binding protein 2)
- HBA1 (hemoglobin subunit alpha 1)
- SLC25A4 (solute carrier family 25 member 4)
- PTGS2 (prostaglandin-endoperoxide synthase 2)
- PYCR1 (pyrroline-5-carboxylate reductase 1)
- NFATC3 (nuclear factor of activated T cells 3)
- PICK1 (protein interacting with PRKCA 1)
- CLBA1 (clathrin binding box of aftiphilin containing 1)
- GET1 (guided entry of tail-anchored proteins factor 1)
- SESN1 (sestrin 1)
- TNFSF12 (TNF superfamily member 12)
- INPP1 (inositol polyphosphate-1-phosphatase)
- HS3ST1 (heparan sulfate-glucosamine 3-sulfotransferase 1)
- MRPL34 (mitochondrial ribosomal protein L34)
- SETD1A (SET domain containing 1A, histone lysine methyltransferase)
- ARAP1 (ArfGAP with RhoGAP domain, ankyrin repeat and PH domain 1)
- IKZF1 (IKAROS family zinc finger 1)
- DHRS2 (dehydrogenase/reductase 2)
- PARP2 (poly(ADP-ribose) polymerase 2)
- TAF1 (TATA-box binding protein associated factor 1)
- ST20-MTHFS (ST20-MTHFS readthrough)
- CYP11B2 (cytochrome P450 family 11 subfamily B member 2)
- CNRIP1 (cannabinoid receptor interacting protein 1)
- TMEM186 (transmembrane protein 186)
- EGLN1 (egl-9 family hypoxia inducible factor 1)
- ZNF574 (zinc finger protein 574)
- ORC6 (origin recognition complex subunit 6)
- UBE2W (ubiquitin conjugating enzyme E2 W)
- DENND4B (DENN domain containing 4B)
- ZNF14 (zinc finger protein 14)
- HNRNPAB (heterogeneous nuclear ribonucleoprotein A/B)
- ZNF646 (zinc finger protein 646)
- EZH2 (enhancer of zeste 2 polycomb repressive complex 2 subunit)
- UBL5 (ubiquitin like 5)
- FN3KRP (fructosamine 3 kinase related protein)
- TFPT (TCF3 fusion partner)
- HDAC7 (histone deacetylase 7)
- BCAS1 (brain enriched myelin associated protein 1)
- NAP1L3 (nucleosome assembly protein 1 like 3)
- TSPAN6 (tetraspanin 6)
- TPM1 (tropomyosin 1)
- ALDH2 (aldehyde dehydrogenase 2 family member)
- CLDN6 (claudin 6)
- UBR7 (ubiquitin protein ligase E3 component n-recognin 7)
- HDHD3 (haloacid dehalogenase like hydrolase domain containing 3)
- INTS3 (integrator complex subunit 3)
- ITGAX (integrin subunit alpha X)
- TP53 (tumor protein p53)
- ARL4D (ARF like GTPase 4D)
- OCEL1 (occludin/ELL domain containing 1)
- DEXI (Dexi homolog)
- TOE1 (target of EGR1, exonuclease)
- WHRN (whirlin)
- HSPBAP1 (HSPB1 associated protein 1)
- PRSS53 (serine protease 53)
- NCBP3 (nuclear cap binding subunit 3)
- ASF1B (anti-silencing function 1B histone chaperone)
- KCNE4 (potassium voltage-gated channel subfamily E regulatory subunit 4)
- ABI3BP (ABI family member 3 binding protein)
- MBIP (MAP3K12 binding inhibitory protein 1)
- BOLA2B (bolA family member 2B)
- WDR83OS (WD repeat domain 83 opposite strand)
- LIN7B (lin-7 cell polarity scaffold B)
- ELAVL3 (ELAV like RNA binding protein 3)
- THUMPD1 (THUMP domain 1 NAT10 acetyltransferase adaptor)
- NDUFV2 (NADH:ubiquinone oxidoreductase core subunit V2)
- POLD4 (DNA polymerase delta 4, accessory subunit)
- FABP4 (fatty acid binding protein 4)
- SRSF7 (serine and arginine rich splicing factor 7)
- TCF15 (transcription factor 15)
- PFDN2 (prefoldin subunit 2)
- MRPS16 (mitochondrial ribosomal protein S16)
- NDN (necdin, MAGE family member)
- WIF1 (Wnt inhibitory factor 1)
- CBLL1 (Cbl proto-oncogene like 1)
- TMEM255A (transmembrane protein 255A)
- ZFYVE21 (zinc finger FYVE-type containing 21)
- ATF7IP2 (activating transcription factor 7 interacting protein 2)
- CTF1 (cardiotrophin 1)
- CFAP298 (cilia and flagella associated protein 298)
- BTG2 (BTG anti-proliferation factor 2)
- USP1 (ubiquitin specific peptidase 1)
- UBE2L6 (ubiquitin conjugating enzyme E2 L6)
- ADRB2 (adrenoceptor beta 2)
- ATF5 (activating transcription factor 5)
- RUFY1 (RUN and FYVE domain containing 1)
- MCCC2 (methylcrotonyl-CoA carboxylase subunit 2)
- CDK2 (cyclin dependent kinase 2)
- SIAH2 (siah E3 ubiquitin protein ligase 2)
- ELP5 (elongator acetyltransferase complex subunit 5)
- DUX4 (double homeobox 4)
- CPEB1 (cytoplasmic polyadenylation element binding protein 1)
- UPK1B (uroplakin 1B)
- VPS4A (vacuolar protein sorting 4 homolog A)
- ITGAL (integrin subunit alpha L)
- ARMCX6 (armadillo repeat containing X-linked 6)
- CMC2 (C-X9-C motif containing 2)
- TOB1 (transducer of ERBB2, 1)
- GJC2 (gap junction protein gamma 2)
- RPP25 (ribonuclease P/MRP subunit p25)

Decreased expression (105):
MSRA, PPP2R5E, UBE3C, DDIT4, TCTA, LAP3, HAT1, KRT14, TIPARP, CASK, ASCC3, ATP11B, MNAT1, DDB2, PSMB8, HSPA1A, SLC22A4, BID, MAPKAPK3, ANO10, TRIB3, TKT, PPA1, SSBP2, STXBP2,
SOX9, PTK2, HSPA8, VPS28, ELOVL6, IGF2BP2, FOXF2, NKX3-2, PIK3C2B, REXO2, CUBN, SFT2D2, GRB10, ZSCAN5A, NLGN4Y, SRPK1, MSMO1, MAP3K20, IL15RA, CDCP1, EPHB2, GPR87, VAMP8, REEP5, SIX2,
ADGRA2, INPP4B, PRSS2, ZNF385D, HSD17B11, GRINA, COL2A1, DYNC1I2, NTF3, NSDHL, APBB2, GBP1, LAMB3, EXOC2, RMND1, DCAF6, RBM6, FAT4, PTPRK, NCAPD2, COL4A1, GPHN, CX3CL1, PDSS2, TTC28,
PSRC1, FJX1, APOM, SOX11, PITPNC1, TNFRSF21, PRSS58, WRN, EPHB3, MED28, MAST4, DPEP1, NUDT13, RAB11FIP3, MAP2K5, ACAP2, PTPN14, G6PC1, VMP1, ARHGEF5, SAMSN1, CDCA3, CTRB1, SORBS3, ATF6,
LHFPL6, COL4A2, ITFG1, TGM4, UPB1

Gene list: CRCGN015_MCF10A.TP53.M_24H:M23
4-nitropyrene 33.98 um perturbation at 24 h in MCF10A.TP53.M (Carcinogenome)
